Organism: Homo sapiens
Source: Harmonizome dataset LINCS L1000 CMAP CRISPR Knockout Consensus Signatures
Set type: gene perturbation
Association: gene-gene associations by differential expression of gene A following perturbation of gene B
Measurement: gene expression by L1000 assay

Increased expression (250):
CHP1, CHI3L1, IFI6, SPINK1, PLA2G2A, DHRS2, A2M, GDF15, NPTX2, THBS4, ABHD2, SPRED2, HOPX, ISG15, FN1, ADGRG2, PTN, AZGP1, SPON2, ASS1, TIMP1, ECM1, SLC75A1, IL1R1, EGR2,
LAMP1, S100P, ACOT9, TARP, RNASE1, ACSL1, RNF128, GPNMB, APOA1, ENC1, ZNF91, ALB, TUBB2B, C1QB, CD9, APOB, KRT20, F3, SCAND1, ABAT, SPINK2, ADGRF5, S100A11, EGR3, SLC67A1,
GSDMB, DUSP4, PRKAR1A, HLA-C, PDPK1, PRR7, BRD4, CD163, ORM1, XIC, AHR, CASP10, GPX3, RHOBTB3, TRIB3, DSTN, HLA-B, GSN, LPCAT1, HSD17B2, COL2A1, C3, LMNA, VSIG4, PRUNE2,
NNMT, BEX1, CXCL14, PDGFD, LCN2, PLEKHM1, PCSK1, FAM3C, PXDN, VDAC1, POLDIP2, MMP2, CHAC1, TGOLN2, NUTF2, CCL20, NFATC3, PCK2, C1QA, HMOX1, SPINT1, ZBTB16, GNAS, SPRY2, CES1,
SLC7A5, NKX2-2, CYP3A4, PTPRE, EIF5A, SIDT2, CRELD2, RAB13, PPIB, CDO1, ENOPH1, REG3A, ZBTB20, SYT17, SUCO, SPRY1, ALAS1, LMO3, ARG2, MNT, TBL1X, ANKRD11, ACSL5, SC5D, HYOU1,
IDS, GPR137B, LYZ, BCHE, NOTCH2NLA, RBPJ, COPG1, ZNF160, MEG3, LYPD1, EMP2, HOMER1, CLEC3B, MYH11, IL13RA2, GTF3C1, AKR1C2, IFRD1, CTH, LGALS3BP, SH3BGRL3, PDIA4, FBXW12, FOXO1, MAOA,
TDO2, PRNP, APMAP, FGL1, AMBP, YWHAB, MXRA7, ATP8B1, LRP4, IL6R, SPRY4, REG1B, VAMP8, PHLDA1, TRIB1, YBX3, RAB8A, POLR2D, HAMP, RGL1, ABCC3, CXCR4, MYL1, ZFP36L1, PEG3,
DNAJC3, TLE1, AKAP12, GAREM1, SOBP, C2, ETV5, FGFR1, CRTAC1, KIF3B, KIF1A, SULT1A1, TOX3, BMP2, YTHDF1, GRN, PSMD2, CEBPB, IFI35, CTSD, GTPBP2, EPS8, TENT5A, TNFRSF10B, HSPB8,
ALOX15B, NCAM1, PLEKHB1, MT1M, ACD, REG1A, SQSTM1, UBR4, WDR13, RETREG1, EHD4, CRP, NPDC1, MBL2, TRIB2, TUBB2A, RCAN2, UPP1, CLDN5, PCSK1N, STK25, CPNE1, RGS16, TMEM131, FABP1,
SLC23A2, GOLGA8H, TMEM176B, C1R, MPRIP, DUSP6, SUPV3L1, TIMM17B, RRBP1, GLA, ESRP2, PCDH9, CHMP4A, S100A8, RAP2A, ABCA2, SULT1A2, MLXIP, AREG, ZNF562, C3AR1, CPB2, PDIA3, GARS1, MAN1C1

Decreased expression (250):
GJA1, LTF, SCGB1D2, SCGB2A1, NPR3, SFRP1, OXA1L, KRT6A, ANXA3, NME4, IKZF1, ASRGL1, ZBTB18, HLTF, NREP, SCD5, ADM, IL15, B3GNT2, NTS, OPHN1, SPRR1B, RGS10, PLOD2, PAK1,
CXCL5, CDCA4, RPS5, KRT81, CD200, H2AZ2, CSRP2, CA2, DCK, SET, TPM2, CD48, MECOM, H2AC6, EIF4B, CD59, H1-10, SEPHS1, CARMIL1, HDGFL3, KRT6B, RGCC, MEIS1, HMGA1, PLXNC1,
CLDN8, KRT16, COL15A1, LRP2, FYB1, CCNE2, TFRC, DRC9, SERPINB2, S100A7, CCNA2, LOX, TTK, PEX2, SCGB2A2, EFEMP1, XK, RASGRP1, MACIR, PRKCQ, TNFSF10, KRT15, TCF4, ZNF185, SLC47A1,
KRT13, FABP4, SLC25A46, MARCKS, VCAN, CAV2, ECT2, IMPA2, BICC1, PITX1, DEPTOR, EAPP, EDN1, UCHL1, VEGFC, ANP32A, IL2RG, CA12, PBK, TFEC, B4GALT4, COL4A5, HBB, HLA-DOB, ESD,
HAT1, NHERF1, BBOX1, NAB1, KYNU, KRCC1, PI3, USP16, CKS2, SERPINB9, STOM, MMP11, KRT14, FGD6, VSNL1, ZNF423, SMARCA1, CD1E, COMMD3, SELL, VPS28, GPI, COMMD10, B3GALNT1, ANKRD46,
AKR1C3, STC1, MEIS2, NMU, ADAM12, TLK2, ERBB4, KIF18A, APOBEC3B, DSG3, GREM1, NIPSNAP2, ASPM, GSTP1, PRPF4, MYO1C, SNHG32, SLC16A1, MAL, TLCD3A, HBD, PF4, LGALS2, SLC4A4, FMO1,
HAUS4, NEK2, CALB1, FZD1, IARS2, ADAM28, RPS4Y1, ATP5F1C, SPARC, SORD, CLIC3, AQP1, RGS4, PDE4B, MAP2K6, SUMO3, VLDLR, GRWD1, GALNT7, UPK1B, CMAHP, RBM23, MSH2, PRPS1, CELSR1,
TM4SF1, GYPC, NCK1, GNAQ, CDK14, CLDN10, FOXN3, HDDC2, FZD6, KRT5, MRPS27, DAXX, RAB21, SPA17, GATM, NUDT21, C3orf52, VTCN1, LAGE3, RALB, TRDMT1, NIPSNAP1, SCEL, SHTN1, NDC1,
ARHGAP15, ASNSD1, RMND1, CRISP3, NDUFB5, SMAD4, POSTN, GABRP, VCAM1, LXN, KCNN4, MAT2B, SLC4A1, ZMYND11, MYB, CIAO3, S100A2, RCHY1, FXYD3, MNDA, TSPAN6, PDCD4, KIF23, GDI2, SOX17,
EYA2, EGLN3, ST6GALNAC2, TFDP2, CD3E, DCUN1D1, DNAJC15, SPRR1A, SERPINB3, ME2, CD34, RAD54B, CORO1C, RASA4, SMC2, PTHLH, TBL1XR1, CAND1, AHNAK2, HMGN1, INHBB, MFAP5, BASP1, CETN2, MDFIC

Gene set: SUCLG1
succinate-CoA ligase, alpha subunit. This gene encodes the alpha subunit of the heterodimeric enzyme succinate coenzyme A ligase. This enzyme is targeted to the mitochondria and catalyzes the conversion of succinyl CoA and ADP or GDP to succinate and ATP or GTP. Mutations in this gene are the cause of the metabolic disorder fatal infantile lactic acidosis and mitochondrial DNA depletion. [provided by RefSeq, Feb 2010] (NCBI Entrez Gene Database, 8802)
Link: https://ncbi.nlm.nih.gov/gene/8802
